# AC-28-RT00_10uM

Organism: Homo sapiens
Source: Harmonizome dataset NIBR DRUG-seq U2OS MoA Box Gene Expression Profiles
Set type: drug perturbation
Association: gene-drug perturbation associations by differential expression of gene following drug perturbation
Measurement: gene expression by RNA-seq

Dose=10uM, N-[(3S)-3-amino-4-fluorobutyl]-N-[(1R)-1-[1-benzyl-4-(2,5-difluorophenyl)imidazol-2-yl]-2,2-dimethylpropyl]-2-hydroxyacetamide, Kinesin-Like Spindle Protein (KSP, Eg5) Inhibitors;Antimitotic Drugs targeting KIF11 (Novartis, 42641862)

Increased expression (321):
CDC20, TIMP1, SLC3A2, PFN1, ITM2C, UPP1, HRNR, TGM2, KRT18, LAMTOR1, RPS2, FTL, SQSTM1, MT2A, EIF4EBP1, VGF, ITGB5, SH3BGRL3, ATF4, CDK2AP2, RNF145, SERF2, MRPL13, TMEM147, S100A6,
RPL28, MT1E, PDLIM4, GDF15, ATP6V0B, FTH1, NOP53, PPP1R14B, ADRM1, ARFGAP1, ETV4, TMBIM6, GSTP1, OAZ1, NUPR1, PYCR1, TRIB3, SMAGP, NNMT, RPS19BP1, MT1H, SLC52A2, ITGA3, RNASEK, NR4A2,
DDIT3, RPP21, RANGAP1, RPS11, ERCC1, SH2D5, MAP2K3, ZYX, PPP1R15A, LGALS3BP, SNRPD2, PHLDA2, HMGA1, CCL3, TROAP, COPRS, VAT1, DVL1, LINC02762, LTBR, PXDN, SLC1A5, CTTN, RACK1, PRDX5,
HMOX1, UBALD2, KCNH8, MAPKAPK3, CD59, UBTD1, SLC25A39, VEGFB, MZT2A, MZT2B, CCNB1, FOSL1, SPRR2D, AIMP2, MT1X, C8orf33, JSRP1, SLC7A5, RPL18A, NUP93, GLRX, GNG5, IRAK1, CEBPB, ETNK2,
RRP9, HGS, RPL37A, SMTN, C8orf82, PTTG1, PLEC, BCL2L12, RPL8, TBCB, FASN, YIF1A, STX1A, RHOC, RHOG, AVPI1, MLF2, FOSB, CLIC1, EIF3G, IMP4, KIF22, PIEZO1, UBE2S, STUB1,
KRT34, RALY, ST6GALNAC4, RPS15, SMOX, MYDGF, CD44, RHOF, LAMA1, KIFC3, CSNK2B, MVD, SDC4, CTSB, MRPL12, EIF3K, INO80B, C19orf33, SPNS1, PRR11, CD63, EGFL7, PHB2, LY6E, RABAC1,
RFNG, NEDD4L, PIMREG, TAF10, P4HB, RPL15, DDIT4, KLHL21, RPL29, NDUFS8, RPLP2, VPS28, YDJC, B4GALT2, ZNF114, PTRH1, SAPCD2, NIBAN2, SCG5, NOP10, MGAT4B, MAFF, PHC2, UBB, COX6B1,
MIIP, MMP3, PSMB3, FDFT1, REX1BD, GRN, NUMA1, EIF1, OCIAD2, LMNA, MYO1E, VEGFA, SPHK1, SEC61A1, CDC42EP1, RUVBL2, RPLP1, GSTO1, ZNF593, HSPA8, TPST1, MCRIP1, GRINA, MRPS2, BCL2L2-PABPN1,
GPX4, TRMT112, TMOD1, MAZ, CBX6, NLRP3, PPY, RNFT2, RANBP1, FMNL1, CELF6, CLTB, ZNF853, KLF16, RPS28, HCFC1R1, TNFRSF12A, UBXN6, GALE, ZC3H12A, RNF26, BLVRB, ZNF598, BCL2L1, AKAP3,
CCNI, CAVIN1, NR4A1, TM4SF1, ZNF358, DPEP3, HSD17B10, AGO2, EPHA2, RNF39, MDH2, KIF2C, TOM1, NECTIN2, DMKN, CUTA, VASP, CD22, MGLL, HNRNPL, SP140, TBKBP1, POLR2C, ANTXR2, TMEM171,
NOSIP, HMG20B, PFDN2, IMPDH2, HEBP2, SCYL1, AUP1, SLC25A6, MEN1, CAPN15, CYB5R3, PGP, CST3, PCYT2, PRRX2, EIF5AL1, AGTRAP, ACD, TOMM40, EEF1AKMT4, OSBP2, KISS1, HLA-E, TIMM13, STARD3,
FARSA, BATF, SURF2, MIA, SHANK3, ANKRD13D, BLOC1S1, TMSB10, TMEM205, MIF4GD, BCL2A1, ARHGDIA, SSR3, COL13A1, CEP170B, AGRN, NUDC, SERINC2, IL18, MRPS15, BNIP1, CD300LB, ISG20, CAMK2N1, TIMP2,
PYGM, TFE3, NAA10, FDPS, PIH1D1, NUDT22, SEMA7A, FKBP2, RAB1B, LRRC75A, PRELID1, TEX261, MRPL4, TNFAIP8L2-SCNM1, PRR7, GNPDA1, NSUN4, RPL37, TIMM44, FLOT1, RAC2

Decreased expression (267):
EDN2 TPM1 CPA4 PCLAF JPT1 RRM2 CLPTM1L DHRS2 TUBB MAGED1 TOP2A CALM2 APOBEC3B PLCXD1 TRIR HNRNPD PCLO RBM3 MTHFD2 HNRNPDL FSTL1 MCM3 UBE2C SMAD6 TYMS
ACTG1 BRK1 KRT80 NREP STMN1 NFKBIA CHAF1B ARL6IP1 MCM6 AKR1B1 BMP4 HNRNPA2B1 GINS2 TUBA1C RPS12 MYL6 ACKR3 WNT11 RHOBTB3 SRSF3 HSPA1A MAB21L4 TNS3 PGK1 PDLIM1
ASIC1 TGFB2 SUMO2 SNX5 TGFBI TFDP1 ID1 DUT N4BP1 PPP1CC EEF1A1 MTFR2 PALLD LRRC37B ATP1B1 C1QTNF2 RBL1 MAGEA1 PFN2 CDC6 LOXL4 EIF4G2 FIS1 POLA2 NPM1
CXCL14 PPA1 CYCS PLK2 MAP1B TMSB4X RNF11 TCP11L1 SERPINE1 SERPINB6 RPS4X CSE1L CIRBP CYB5A DNMT1 PEX13 CPA5 PIANP NPPB ZNF260 CKS1B C1orf198 BIRC7 FEN1 VPS25
PRDX3 SRP14 MRFAP1 LRRN1 RPL5 XPO1 ESCO2 NANOS1 CTNNA1 HRCT1 E2F1 ATAD2 GADD45B ALOX5 STRBP MINDY4 KPNA2 FAM111A MYH9 EEF1A2 ST13 P4HA2 CSDE1 CNPY4 CAPZA1
SLBP HDLBP MAPK1IP1L ELAVL1 NBPF1 BAG2 ATP5PF DEPDC5 PFDN1 RAD21 CCDC152 IRGQ BEX3 EID1 ERBIN FOXS1 LACTB HNRNPA3 PTMA RHPN1 VMP1 VPS72 CMAS EMB EDIL3
FANCI HIGD1A SERINC1 NAP1L1 HINT1 GLS2 FBXO5 GPRC5A UGP2 MATR3 KTN1 EIF3I ANXA5 CBX3 CA12 MAGEA4 UBE2I CALD1 NDUFAF8 RIMS3 CNN3 CARHSP1 DTX3L NOTCH3 FZD1
TSPAN3 PLCE1 NUDT15 FKBP1A CDK1 DAND5 LIMS1 CCNG1 RAN XPC ZXDB ARMC8 MORF4L1 TPT1 MRTFA CDC45 BAZ2B LMCD1 PITPNB SLC38A2 ARFGAP3 RPS23 CHD1L DEPP1 RPL17-C18orf32
FNBP1 PARP1 ZKSCAN2 CCNE1 B4GALT4 MELK SRSF5 RBM5 KCNJ3 RAB26 HNRNPAB OTULINL HNRNPA1 PDHX SHOC1 CYP26B1 CHCHD2 SSTR2 TMSB15B ZNF572 DENR DONSON BNIP3L TOPBP1 C12orf75
TPGS2 KANK2 CCT7 TNNT2 TAF7 CENPM ANAPC5 PKP2 STON2 LZTS1 CDC42EP3 BLOC1S6 DEAF1 IARS2 CALM1 TAGLN TMEM116 FIZ1 CFDP1 PRR5L SAMHD1 METTL14 ARL6IP5 NMT2 UNG
ACAA2 RCAN2 HERC2 EID2B GABPA NEURL1B ALDH9A1 CLU NXN CTSV ZNF346 CMSS1 PRAME C5orf24 PRIMPOL NUDT13 SMIM29

Link: https://pubchem.ncbi.nlm.nih.gov/compound/42641862
